Gene set: Cas9 Binding Sites Enriched In dCas9-Tet1/sgRNA Infected Vs Untreated iPSCs GSE102655
Species: Mus musculus
Database: Enrichr library HDSigDB Mouse 2021
Study: GSE102655
Set type: gene signatures collected for Huntington's disease research
Resource: https://www.hdinhd.org/

Genes (433):
Aard, Abcd3, Abl2, Acvr1b, Acvr2a, Adcy7, Add3, Adgra2, Agap2, Ago4, Ahdc1, Ankrd50, Armh4, Arpc5l, Arx, Ascc2, Atl1, Atoh1, Atp1b1, Atrn, Barhl2, Basp1, Bbc3, Bcl11a, Bcl2l11,
Bhlhe22, Bicd2, Bicdl1, Blmh, Bmerb1, Bod1, Btbd19, C1ql3, C2cd4c, Cacna1a, Cacnb2, Cacng2, Calca, Calm2, Calm3, Camk2n2, Camk4, Camsap2, Capns1, Carm1, Carns1, Cbl, Cbln1, Cbx8, Ccdc177,
Cdc50a, Cdh2, Cdh6, Cdk11b, Cdkn2d, Cebpb, Celf4, Cers2, Chd5, Chn1, Chsy3, Ckap4, Cnih3, Cnksr2, Cnot12, Cntn2, Col6a1, Commd7, Cpeb2, Cpsf4, Ctxn1, Cul2, Cxxc4, Cxxc5, Dapk3,
Dazap1, Dcaf12l1, Dcaf12l2, Dedd, Degs1l, Dennd1a, Dip2b, Dlg3, Dlx2, Dlx6, Dmrta2, Dmrtb1, Dmxl2, Dner, Dtx1, Dusp15, E2f3, Efna3, Egr2, Egr3, Eif2ak2, Eif5a, Elf1, Elf2, Emx2,
En2, Eomes, Erf, Esrp2, Evx1, Exoc3, Extl3, Fam131b, Fam181b, Fam222a, Fam43a, Fbxl14, Fbxl17, Fezf2, Fgd4, Fgf11, Fmr1, Foxb2, Foxc1, Foxd2, Foxf1, Foxf2, Foxs1, Fra10ac1, Galnt14,
Gas2l3, Gba2, Gbx1, Gbx2, Gdi1, Gdpd1, Ggn, Ghr, Gipc1, Glcci1, Gmip, Gnao1, Gpc3, Gpc5, Gpr139, Gpx1, Grb2, Grin1, Grk5, Grm8, Gsk3b, Gtf2a1, Gtf2e2, Gucd1, Gxylt1,
Hand2, Hccs, Hdgfl1, Hectd4, Hes5, Hlx, Hmx3, Hoxa10, Hoxa11, Hoxa2, Hoxa9, Hoxb3, Hoxc12, Hoxd13, Hoxd8, Hs3st4, Hs3st5, Hspa2, Hspbp1, Htra1, Igfbp4, Inka1, Ints10, Irf2bpl, Irs2,
Irx3, Irx4, Jade3, Jakmip2, Jsrp1, Kat2b, Kcnb1, Kcnk9, Kcnma1, Kcnn2, Kctd12, Kdm1b, Kdm6b, Khsrp, Kif3b, Klhdc2, Klhl11, Klhl29, Kras, L3mbtl3, Lcorl, Lgr6, Lhfpl3, Lrch1, Lrp12,
Lrp1b, Lrrc1, Lrrc73, Lsm12, Lurap1l, Lyrm1, Lysmd2, Maf, Magee1, Maml3, Man1b1, Map2k3, Map4k3, Mapre2, Maz, Mbd6, Mcc, Med15, Megf9, Memo1, Mex3b, Mideas, Mir205hg, Mmp16, Mmp2,
Mnx1, Msantd1, Mta3, Mtcl3, Mthfd1l, Mtmr3, Mycbp2, Nckap1, Ndufb3, Neto1, Nexmif, Nfat5, Nfatc3, Nfe2l2, Nkx2-3, Nkx2-4, Nkx2-5, Nkx3-2, Nkx6-1, Nog, Notum, Npr3, Ntrk3, Nuak1, Nub1,
Odc1, Osbp2, Otud5, Pabpn1, Pank3, Papss2, Paqr4, Parm1, Pcdh15, Pcdh19, Pcmtd2, Pde1b, Pde3a, Pde5a, Pde7a, Pdx1, Pfn2, Pgap1, Pgm2l1, Phf13, Phf20l1, Phox2b, Pias4, Pik3r2, Pitpnb,
Pitpnc1, Pitx3, Pja2, Plag1, Plcl1, Plekhb2, Plpp5, Plxna2, Pmepa1, Pole4, Polr2e, Polr3c, Pou3f2, Pou3f3, Pou4f2, Ppp1r21, Ppp1r9b, Ppp2r2a, Ppp2r2d, Ppp3ca, Ppp4c, Pptc7, Prdm13, Prdm8, Prelid1,
Prkacb, Prkcg, Prkg1, Prmt8, Pskh1, Ptpn12, Rab24, Rab5a, Ralyl, Rapgefl1, Rasd1, Rasip1, Rax, Rbms1, Rcor3, Reep2, Reln, Rfx2, Rgp1, Ring1, Rnf111, Rnf115, Rnf220, Rom1, Rprd2,
Rreb1, Rspo3, Rtf1, Ruvbl1, Rxrb, Rxrg, Samtor, Satb1, Sav1, Selenos, Senp3, Serpinb8, Setd2, Sfrp5, Sh2b1, Sh3rf1, Sharpin, Shcbp1l, Shox2, Skida1, Skor2, Slc19a2, Slc24a3, Slc31a2, Slc32a1,
Slc35e4, Slc35f1, Slc35f4, Slc40a1, Slco2a1, Slco5a1, Slk, Smad6, Smad9, Smap1, Smarcb1, Smurf1, Smyd2, Sntb1, Snx3, Snx7, Sobp, Sowaha, Sox1, Sox10, Sp5, Sp8, Sp9, Spats2, Spem2,
Spsb4, Srp68, Ssbp3, Stag1, Stk40, Stt3b, Stum, Sympk, Tab3, Tbc1d13, Tbc1d7, Tbcb, Tcea1, Tent4a, Tfap2a, Tgfbr3l, Thsd7a, Tle3, Tlnrd1, Tlx1, Tmc7, Tmed2, Tmem132a, Tmem151b, Tmem185a,
Tmem65, Tox, Tradd, Trim36, Tshz3, Tspan12, Tspyl2, Ttc3, Ttll11, Tusc2, Ube2b, Ubl3, Ubn1, Uncx, Usp47, Vat1, Vegfc, Vgf, Vipas39, Vmo1, Whrn, Wipf2, Xpot, Xpr1, Ypel5,
Zbtb44, Zfhx3, Zfpm2, Zic3, Zic5, Zmat1, Zxdb, Zzz3
